# CRCGN010_HEPG2_24H:B04

Organism: Homo sapiens
Source: Harmonizome dataset Carcinogenome Chemical Perturbation Carcinogenicity Signatures
Set type: small molecule perturbation
Association: gene-small molecule perturbation associations by differential expression of gene following small molecule perturbation
Measurement: gene expression by L1000 assay

DMSO perturbation at 24 h in HEPG2 (Carcinogenome)

Increased expression (58):
ADGRE5, PNKP, E2F2, CIAO3, ATP11B, CCL2, ZNF589, EVL, PEX11A, PACSIN3, VPS28, PCDHB11, PTGS2, ABCC5, RRAGA, CCNF, PLSCR3, HLA-DRA, JADE2, SATB1, PRR15L, BIRC2, CHMP6, TGFBR2, TREX2,
MAST2, RNF170, RAB31, WT1, P2RY14, DMTF1, HSD3B2, HOXB8, APOB, SLC9A3, PSME2, STK10, CGRRF1, PPP1R13B, ZNF7, TRPC7, ANKRD40CL, POLR2H, HMGN4, LRRC14, TBXA2R, MAMLD1, CD96, SLC22A3, FOXD3,
GFI1, NRDE2, WDR4, TIAM1, ADAT1, RXFP3, IL12RB1, SPDL1

Decreased expression (33):
LDHD, OXA1L, CTSD, HSD17B11, PPP2R3C, CCDC86, IDH1, DNM1L, SLC7A5, MAPK13, GNAS, PKIG, ABL1, ZNF586, CNDP2, HMGCS1, IARS2, RNF167, COG2, ADI1, NRIP1, BUB1B, DNAJB6, CD37, ST6GALNAC2,
SUPV3L1, TLR4, ATP6V1F, NOP14, RABGAP1L, STC1, DIABLO, SPAG4
